Compound: carcinine
Species: Homo sapiens
Database: DSigDB
Evidence: expression signature from Connectivity Map microarrays

Down in HL60 cells (1):
TNFRSF10B

Down in MCF7 cells (1):
- EIF5A (eukaryotic translation initiation factor 5A)

Down in PC3 cells (8):
- HMGA1 (high mobility group AT-hook 1)
- YWHAE (tyrosine 3-monooxygenase/tryptophan 5-monooxygenase activation protein epsilon)
- CNOT3 (CCR4-NOT transcription complex subunit 3)
- CALR (calreticulin)
- MAZ (MYC associated zinc finger protein)
- ARHGDIA (Rho GDP dissociation inhibitor alpha)
- PHLDA1 (pleckstrin homology like domain family A member 1)
- PXN (paxillin)

Up in PC3 cells (9):
EEF1D, ENO1, IK, NUCKS1, PGK1, RHEB, TFG, TMCO6, UTP18
